Gene set: BRD-K16485616_mocetinostat_HEPG2_24_h_0.04_um
Species: Homo sapiens
Database: Harmonizome dataset LINCS L1000 CMAP Signatures of Differentially Expressed Genes for Small Molecules
Set type: small molecule perturbation
Association: gene-small molecule associations by differential expression of gene following small molecule perturbation
Measurement: gene expression by L1000 assay

Increased expression (75):
PRKAR2B GNAI1 PLAU SULF1 PHLDA2 KRT6B PTPRE ISOC1 F2RL1 VTCN1 DUSP1 TCF7L2 AKR1C3 SYBU NTRK2 PDCD4 FZD6 APOD IER3 GREM1 CHI3L1 ACAA1 TRPS1 RPS6KA1 GLS
SEMA3C CTSB 1060P11.3 ADAM9 CSGALNACT2 HERPUD1 MSMO1 ICAM1 CYP1B1 RARRES1 ADIPOQ VDR FABP4 TFAP2B PFKFB3 IL7R CTBP2 XIST AMIGO2 WSB1 COL1A1 AXL H2AC6 WWTR1 EMP1
JAG1 CTNNB1 CRYBG1 RNASE4 GOLM1 CAV1 TM9SF3 RAB11FIP2 ANXA1 CDC42 PDE4B TUBA1A AREG MAPT AKAP12 AP2B1 UCHL1 MYOF GPX3 CILP TGFBR2 TFPI NQO1 SFN SERPINE1

Decreased expression (43):
TCN1, ADCY9, S100A12, SELENOP, AGT, S100A8, IGHD, CEACAM6, NEB, ZIC1, HCAR3, S100A9, PXMP2, MAFB, DNMT3A, SCAND1, PACSIN3, BCL2A1, C2CD5, LGR5, MUC5B, DLK1, FGFR3, DMD, CTSH,
SLPI, ACTA1, AIM2, MUC16, ANK3, MPC2, PNMA2, POU2AF1, OBSL1, ZNF512B, TNNC1, STUB1, AKT1, SERPINA1, CD79A, MSMB, SECISBP2L, NREP
